# ARHGEF35

Organism: Homo sapiens
Source: CM4AI KOLF21J CRISPRi Gene Perturbation Atlas, Harmonizome

Up-regulated genes (217):
SPN, DOK5, ESAM, ZNF467, GRM8, MDFIC2, CNTNAP4, SSX5, OR56B2, SIGLEC5, CFAP74, SLC10A4, MGAT4D, PRR16, TMPRSS4, RGS14, LRRC49, NECTIN4, CDHR1, MNX1, MICU1, UBE2U, AQP1, LRRC32, APOL6,
MYH7, FEM1A, CD27, CLDN5, SECTM1, TIGIT, LOC102724877, TF, CALML5, RTN4RL1, PLXNA3, HDHD2, NKAPL, NTRK1, RBPMS2, DDX47, WNT9A, SQOR, BLOC1S4, SLC17A3, PLIN4, WFDC11, HBG2, TSGA13, NARF,
HTRA4, SLC6A13, SRD5A1, BMERB1, CCL5, PLA1A, CELA1, TPH1, AWAT1, MT3, SLC35E1, PTH, MS4A13, PTGIR, SFXN3, GABRA6, INHBB, PEX14, KLHDC1, NIPBL, FKBP1A, GJA4, SOST, ZIM2, OIT3,
BTBD16, PCNA, SPMIP11, ST6GALNAC2, CPB2, CPLX4, MPIG6B, MOV10L1, CFC1, KANTR, VHLL, LASP1NB, BARX2, NUDT14, LGALS4, RNF225, XPNPEP2, GOLGA8M, ASIC3, ADGRA1, HLX, FANCE, TSPAN1, ZNF696, CLDN22,
SPDYC, OR2AJ1, SLITRK1, ETV2, OR2AP1, KCNA5, NUTM2B, NSG2, PCDHB12, PHYH, CDHR5, ABCA4, CABCOCO1, CYLC2, HKDC1, VCX3A, GOLGA7B, PDZD9, UMOD, USP50, NLRP9, PRSS38, LOC107986837, NPIPB8, PLEK2,
SLC22A16, ACTR10, C18orf63, SCN10A, APOB, STARD13, OCM, EOMES, HPGDS, PHKA1, LMOD2, FNDC1, SPAM1, ALPL, RHCG, TUBA3D, LOC107986768, GPR25, COPZ2, RPL30, DRC5, ADRB3, SNRNP200, TMEM80, CLDN16,
OPN5, GH2, PARL, CFLAR, CDH5, LVRN, MRPL16, PLD4, TMPRSS6, SBK3, IFITM3, EPB42, H2BK1, SMIM26, KPNA5, SLC38A8, PRR4, ROPN1L, CALHM4, TM2D3, TRAM1L1, C6orf52, PRR20G, CCDC146, SCRN2,
KXD1, TYROBP, SEH1L, KCNA1, ALG10B, ZAR1, MEAF6, GYS2, ANKRD26, OR14A2, NKRF, IZUMO3, TEKTL1, GMDS, ABCC9, OR14A16, TBX20, DLX3, C2CD4B, MDGA1, CBLN3, ZNF331, SFR1, IL17B, ADAM18,
SUSD5, CFAP107, BSX, GUCY2F, MT1A, LRRC55, SLC7A9, GH1, EIF2S1, MRPS10, GDNF, PLVAP, SERPINB5, GATA3, VAV1, DBH, OR1C1
